PIGP
Homo sapiens, Harmonizome dataset CM4AI KOLF21J CRISPRi Gene Perturbation Atlas

phosphatidylinositol glycan anchor biosynthesis, class P. This gene encodes an enzyme involved in the first step of glycosylphosphatidylinositol (GPI)-anchor biosynthesis. The GPI-anchor is a glycolipid found on many blood cells that serves to anchor proteins to the cell surface. The encoded protein is a component of the GPI-N-acetylglucosaminyltransferase complex that catalyzes the transfer of N-acetylglucosamine (GlcNAc) from UDP-GlcNAc to phosphatidylinositol (PI). This gene is located in the Down Syndrome critical region on chromosome 21 and is a candidate for the pathogenesis of Down syndrome. Alternatively spliced transcript variants encoding different isoforms have been described. [provided by RefSeq, Jul 2008] (NCBI Entrez Gene Database, 51227)

Set type: gene perturbation
Association: gene-gene perturbation associations by differential expression of gene A following perturbation of gene B
Measurement: gene expression by RNA-seq

Increased expression (258):
SLC6A2, KCNJ2, LYVE1, CSMD3, C6orf58, SIGLEC5, GPR26, MYOM3, TRIM77, ADGB, THRSP, SFTPD, KCNJ8, FFAR4, AKR7L, MS4A4E, SLC26A1, RXFP1, DUXB, SERPINA11, HEATR9, CELF3, NANOS2, CRB1, TBX18,
RPL3L, MS4A18, ARRDC2, CPLX4, ASGR2, NMUR2, ABCA4, SLC22A9, PRDM1, IL18R1, OR56A5, CYP4A22, SENP7, STAP1, MYO1A, LGALS2, OR51L1, CPB2, PNOC, NPIPA3, SPINK14, MISP, MUC22, TREML2, OXT,
DIO3, CHD7, FGF9, FGF20, SPMAP1, EIF2S3B, BORCS6, ERVW-1, SPATS2, ZNF726, ALX4, CXCL13, FRG2C, MLN, SMPX, LY6H, TMEM275, CPHXL2, CSNK2A2IP, LINC02268, NOTCH2NLB, GNG5B, CTXND1, H4C14, H2BW1,
ITPRID1, STPG4, H2BC3, C1QTNF12, IMPG2, TBX10, GATA3, MTNR1B, GAGE2A, TAS2R31, USH1G, MS4A6E, NTRK1, GGCX, GPR75, COL20A1, ABCC9, CD6, TEX101, DAO, CLEC6A, CSAG3, RNF185, CNTRL, GPR85,
PGLYRP2, PIWIL3, INSRR, KCNT1, SH3TC2, CENPC, NAPSA, TPRX1, ZKSCAN3, DYDC1, HTR1B, OTC, GSTT2B, NUTM1, CRYBB3, CXCR4, LCN1, C2orf66, IL21R, ZNF703, ERICH4, CSPG4, CST7, KRT17, CASS4,
CPO, CLPX, BLID, GP1BB, NACA2, LRRC46, ABTB1, NIPAL4, SLC11A1, ARL13A, TSR1, EPHA5, PSG3, LOXHD1, LGALS14, RIN1, SERPINB3, PCDH20, CNR2, ITGB3, PTPN20, HNRNPM, SMARCE1, FIBIN, C2CD4A,
PCDHGA4, PDZRN4, PATE4, LRRK2, FBXL22, SAMD9, CHST5, AOC3, SLITRK6, MT1G, ICAM5, TWIST1, OR14A2, ZNF648, GALNT5, GLT6D1, OR56B1, APOL3, CD86, ATP6V0D2, RNF148, SDSL, DCST2, TRAF3IP3, ANGPTL3,
RUFY3, IL17C, CDCP2, OR13A1, NRSN1, CEBPD, CD34, RDH16, AHSG, MMP12, CARNS1, SLX1A, HMBS, ENTREP2, LAMA3, IGSF21, ST8SIA3, SUV39H1, NCOA3, SLC17A7, JUNB, RAD21L1, GIN1, CAMK2D, CCDC177,
RAB3A, GLB1L3, ST6GALNAC5, MSANTD2, PTPRG, HSCB, ZNF664-RFLNA, ROM1, PKMYT1, DTX3L, APOLTP, TFE3, DSTN, TMED8, NLRC5, TMEM9, ADAM9, ZNF416, ZNF608, MB21D2, CLCC1, RPAP2, PTP4A3, ZNF264, IFT80,
RABL6, MKLN1, INO80E, NXPH1, UBE4B, KHNYN, P4HTM, PPP1R18, UBR4, UGT8, AHCYL1, RNF149, UFL1, IRF2BP2, ORAI3, GRIK2, ARMCX1, DDX52, FBN2, IER3IP1, MIGA1, RMDN2, LSM7, SLAIN2, GPATCH8,
GSTM3, GPAM, BUB1B-PAK6, PNMA8A, PLCB1, RBMS2, ATRIP, IRAK1

Decreased expression (132):
GCNT4, IQCB1, MRI1, GABPB1, GALNT12, TTC3, NUDT17, RUNDC3A, CBY3, ZBTB47, MED18, TMEM198, ANKRD6, CLTCL1, TYW1B, CDC42SE2, MXRA8, H1-3, CDC42EP5, SEPTIN1, ARC, PPP6R3, TMUB2, LRCH4, METTL15,
TICAM2, GPR82, OSBPL10, LIN28B, TSLIG3C, CDC42SE1, CST6, BOLA3, KBTBD8, CRKL, PVR, GPD1, SLC2A9, USP42, TUBA4B, PDZD9, AVPR1B, ASB14, TLR5, MUCL3, NOTO, BTK, SPN, TMEM151A, PEAR1,
C3orf22, PDE7B, ADAM20, OTOGL, FAM222A, AP2B1, PRSS50, PPP1R14C, DNAH12, EXTL1, SHOX, FGF18, NAT16, FLRT3, GPR68, PRMT7, VHL, BLTP3A, JAZF1, LPL, NAIF1, TOMM34, ASXL3, IRF7, ZFPM2,
ANKRD26, GAPDHS, ZFP2, TMEM70, BCL6, CHST13, HIVEP3, MANBA, CSNK1G2, ORC2, OVOL2, STAC3, CTIF, VSTM4, RAB11B, KCNH6, PRRC2B, RAB33B, KLF6, AGPAT4, GCH1, MAP3K20, DCX, AURKAIP1, SOBP,
UBE2E1, TSPAN2, NFATC1, TMEM63B, PRDM14, TDRD7, CCDC68, PDP1, NEB, RAN, ZBTB43, VAPA, PARD3, FOXO3, ROBO1, TSSK3, ARHGEF40, ABHD8, KAT14, STUM, KCTD7, COX8A, ETFBKMT, SETDB1, TSPAN14,
FRMD5, SPAG5, SLC12A9, DCHS2, PMVK, TNFRSF25, SP3
